DLX5 DEFICIENCY MOUSE GSE22381 CREEDSID GENE 383 UP
Mus musculus (genes given as human orthologs), ChEA3 benchmark signatures

Content: genes that go up after a single transcription factor is knocked out, knocked down or overexpressed (GEO study)

Genes (126):
ACKR3 ACP5 ACRV1 ACTN3 ADAMTS15 AHSP AKAP6 ALAD ALAS2 ALDH1A3 AMPH ANTXR1 ARHGEF3 ART4 ASB17 ASNS BLVRB BMP6 BRWD3 CBLN1 CDKN2B CENPE CEP290 CHAC1 CHM
CLDN22 CLRN1 CNDP1 CNMD CPM CRNDE CTSE DCX DEK DLX5 DPY19L4 DRD2 DUSP22 DYNC2H1 ELAVL4 EMX2 EPOR ERMAP ESF1 FAM107A FHL5 FOXN1 GATA1 GFI1B GYPA
HAL HEMGN HMGB4 HMGN5 HOOK1 ICAM4 IFIT2 IFT74 IZUMO3 JADE3 KCNE3 KCNN4 KCNQ1OT1 KEL KLF1 KLK5 LHX1 LYRM7 LYZL1 MALSU1 MEGF10 MKI67 MKRN2OS MPO MRPL22
MT2A MTARC1 NAALAD2 NCF4 NEFM NGRN NLRP5 NOL8 NR1I4 OFD1 OSBPL5 PADI2 PCDHB1 PCM1 PDZK1IP1 PF4 PGF PLA2G12B POU4F1 PPBP PPP1R1C PSMA8 PTPN4 RCCD1 RHD
RWDD3 SH3GL3 SHISA2 SLC30A10 SLC4A1 SMPDL3A SORCS2 ST8SIA6 SYCE1L TAB3 TAF6L TAL1 TDRD5 TMEM163 TMEM176B TMEM35A TMSB15A TNXB TPPP TPR VTN VWC2L VWF WAS ZBTB41
ZFHX4
